Organism: Homo sapiens
Source: Enrichr library L1000 Kinase and GPCR Perturbations
Set type: genes differentially expressed after knockdown, knockout, mutation or overexpression of the named gene
Resource: https://clue.io/

Up-regulated or higher (300):
CPAP, RCBTB1, PRND, DLG5, NECAB2, CYP7A1, RRP9, DIAPH3, TEX13A, RORB, ADRA1B, RECQL5, ADNP2, GPX3, SAA3P, PAPOLG, COQ6, IL17A, TLX1, TRIM3, SMG5, STK24, PXN, TRADD, ATP1B4,
RAB7A, NRDE2, LAMB3, DHX34, INTS3, DIABLO, CLEC1A, FBXW10B, PXMP4, MYO5A, PCDHA2, UBE2K, NUP188, CCNJL, KITLG, PDGFA, SLC25A14, RABEPK, NAV3, KDM8, RAD51B, BAG5, RHEB, DBP, NOC3L,
TIMM17A, CTAGE1, POLR2C, ZNF221, SEMA3C, MSRB2, SYT5, NCKAP1L, KISS1, LMTK2, PYGO1, HIF1AN, UCN, HTR7P1, ANKRD1, KLF12, IGH, TUBA1B, KIAA0087, GDNF, NOS3, GALK1, LRRC47, GLP2R, ALKBH1,
ACADS, DENND5B, AFF2, SYNGR2, STARD8, RNF126, ECSIT, CAND1, CCK, PPP2R3C, LLPH, NPC1, SCN11A, MARCHF5, LOC100507630, TRPM4, CNOT4, PCDHA10, IGHA1, COX16, C2CD2, VN1R1, LAMA2, CHRNB4, PDE12,
NDUFAF1, POPDC2, HMGN2, MAU2, MAP2K2, SCAPER, TNP2, VPS35, TEFM, DDR1-DT, SUN1, SATB1, PRAMEF10, LAMTOR5, INSR, MGAT5, WDR44, SLC25A30, SYNPO2L, NR5A1, MLL4, MUSK, SERINC3, KRT35, CAND2,
ACOX3, GARNL3, ITGB1, MED16, H2AC15, MRPS2, ZNF75D, HCRTR1, AP1S1, H2AP, SOCS3, KHDC4, UBL5, OR2J2, TNPO1, TCF20, PLCB3, MYEF2, MTREX, FCGR1A, ELAC2, MTRF1L, HNRNPD, GABRP, AGTR2,
SARDH, KIAA0408, PSORS1C1, IRF3, KLRA1P, KNL1, NELFB, SOCS6, GSTA4, PPP1R2, ZFTRAF1, IBA57, IL2, KCNA4, MPDZ, SMARCA2, DOCK6, DCTN1, EXOSC1, DBF4B, CBFA2T2, ROBO4, PHLDA3, ZFPL1, NDUFA5,
CCDC134, PHF21A, PCDHGA11, TAF6, IFRD1, ASMT, SLC1A4, IL3, LCOR, IL25, MAN1B1, MED6, MRPL49, B3GALT2, GUCY2F, ARFGAP2, FOXL2, ECEL1, TBC1D15, LRRC37A4P, ADAM18, LINC01587, ST3GAL2, APP, CRACDL,
CHD5, BCAS1, TREH, OR2H1, MRPL44, TRMT44, GPR135, CSN1S1, IFNA16, CRISP2, ST3GAL6, NAG18, TSPAN4, TBX1, BRD3, TIPARP, LONRF3, MRPS27, LOC100131298, PAPPA2, KIF2A, APC, C9orf40, KLRC4, GET1,
EFNA2, HAPLN2, FZR1, GPC5, BAZ2A, SLC12A3, CLXN, SERP1, IL12B, SLC35H1, UCK2, CCZ1, SGTA, KRTAP4-7, PTTG2, GRM2, GNRH1, LILRA3, DAGLA, TTBK2, LOC57399, ITGB4, URGCP, H2AC18, PMPCA,
H3-4, CDC37L1, CYP24A1, KCND1, INPP5K, SH2D4A, PPIAL4A, ARSF, PDE4DIP, SREK1IP1, TM4SF4, TMEM231, PPARA, OCLM, RFC1, PIN1, LBX1, CMKLR2, CBX8, FBXO24, ASAP2, PIK3R4, PIGL, HDGF, NDST4,
CCL16, MED27, SHOX2, H3C3, ARHGDIG, OPN1SW, FSTL4, BATF3, SLA, ST20, PBOV1, KCNH1, ABCC9, RFX3, HES2, MLLT1, OSBPL7, CEBPA, KDM3A, TOR4A, NCOA6, FER, ADRA1D, PAX3, ELAVL4

Down-regulated or lower (300):
AASS, ABCD1, ABT1, ADAMTS2, ADCK2, ADPRH, ALOX12P2, ALOX5, AMBN, ANG, APOL3, ARF3, ART1, ASB13, ASCL3, ATAD5, ATF7IP2, ATG10, ATOH1, ATP10A, ATXN8OS, B3GNT4, BCL2, BLTP1, BMP7,
BSCL2, BTBD18, CA14, CACNB1, CANX, CAPN2, CASP6, CASQ2, CAT, CCNB1, CD101, CDH7, CDK1, CDK10, CDK5RAP3, CDKN2A-AS1, CDKN2AIP, CELA3A, CHPF, CHRND, CIITA, CLPS, CNGB3, CNTN1, COA7,
COQ10B, CPA2, CRABP2, CRHR1, CTRB2, CTRC, CTSO, CUEDC1, CYBC1, CYP4A11, DAP, DAPK2, DECR1, DGCR11, DLGAP5, DNAH3, DNAJA4, DUSP3, EBLN2, EDA, EEF2KMT, EFR3B, EIF2B1, ELF1, EOGT,
ERAP1, ETV7, EXOG, FADS1, FBXO42, FGF23, FMO6P, FN1, FZD8, GABPA, GABRR2, GIT2, GJB4, GOLGA1, GOLGA8G, GPR12, GPR137, GPR3, GRB2, GTF2H2B, H3C6, HFE, HIF3A, HIVEP2, HMGB1,
HMGCS2, HMGN5, HOXC5, HP1BP3, HYI, IDUA, IHH, IKZF4, IL22, IMP3, INTS9, IQGAP1, IRF2, ITIH4, KANK1, KAT8, KIAA0894, KIR2DL3, KIR3DX1, KLHDC4, LARGE1, LIM2, LIMD1, LOC100128640, LOC100507619,
LOC155060, LOC283683, LOC441601, LOC729164, LPAR2, LPCAT4, LRRC23, LRRC61, LTK, LUZP4, MAP3K6, MAS1, MAST4, METTL22, MGAT1, MLLT3, MTMR10, MTMR12, MYO1D, NAA11, NBN, NCR3, NDUFB8, NEUROD2, NEUROD4,
NHEJ1, NOX1, NPIPB3, NPTXR, NPY6RP, NR2C1, NR6A1, NSD1, OR10H3, OR1A1, OR1D2, OR1F1, OR5I1, OR7A5, OVGP1, OXT, PAGR1, PART1, PCDHGB5, PCNA, PCSK7, PDCD4, PDPR, PEX1, PGPEP1,
PIAS2, PIGZ, PIK3C3, PIWIL2, PKMYT1, PLEKHM2, PNLIPRP1, POLG2, POLR3B, POLR3F, PPIA, PPIL2, PPP1R12B, PPP1R16B, PRAMEF12, PRDM11, PRKACA, PRKAR2A, PRMT2IP, PRP4K, PRR11, PSMB2, PSMC5, PSMD2, PTPRD,
R3HCC1, RAB26, RARG, RBL2, RBM12B-AS1, RBM15, RBM26, RBP4, REG1CP, RENBP, RHCE, RNF122, RNF130, RNF17, ROS1, RPL7A, RPS20, RUNX2, RUSF1, SAYSD1, SCGB1D1, SCNN1G, SH2D3C, SIL1, SIN3B,
SIRPG, SKAP1, SLC22A13, SLC2A9, SLC39A9, SLC4A7, SLC6A5, SMA4, SMAGP, SMO, SNAP25, SNAPC5, SOD3, SP140, SPATA6L, SRGN, SRSF4, SSTR2, SSX5, STX17, SV2C, SYNC, SYNGR1, SZT2, TAF6L,
TAS2R14, TBC1D2B, TCP10L3, TEX261, TMC7, TMED7, TMEM140, TMEM53, TMEM59, TNFSF12, TPD52, TPMT, TRAM1, TRDMT1, TRIM45, TRIM46, TRPV5, TSFM, TTC27, TTC28, UBC, UGGT1, UPK2, UPK3A, UQCRB,
UROD, USP25, USP34, UTP20, VAC14, VDAC3, WNT6, YBX2, ZBTB1, ZDHHC3, ZKSCAN3, ZNF154, ZNF195, ZNF236, ZNF287, ZNF384, ZNF395, ZNF44, ZNF544, ZNF586, ZNF611, ZNF614, ZNF638, ZNF835, ZSCAN32

Set: PIM2 knockdown 96h A375
